MAP2K2
Homo sapiens, Enrichr library LINCS L1000 CRISPR KO Consensus Sigs

Set type: genes differentially expressed after knockdown, knockout, mutation or overexpression of the named gene
Resource: https://maayanlab.cloud/sigcom-lincs/#/Download

Up-regulated or higher (249):
MXRA8, DHRS2, STK10, ABCA8, ARFGEF1, NOAZFP, KLK10, SFRP4, CCN1, CYP1B1, THBS4, KRT8, PDZRN3, AKR1C2, CLEC3B, FHL1, CCL19, PLN, CHST15, ABCC5, PLS3, CSTA, ISYNA1, ARMCX1, INHBA,
DGKA, TACSTD2, IFI27, SFN, S100A14, MFAP4, CDH11, TAX1BP3, DCPH1, SLC30A1, SPON2, FABP5, TM4SF4, TFF1, COL6A2, BICC1, SLC38A2, LRP8, ASS1, HTR2B, RAB21, LSM5, FABP4, RPS27L, NR2F6,
CAPN1, VAT1, GATA2, LCN2, PHLDA1, ECM1, JUP, PPP1R3C, LGALS4, MSLN, ANXA4, ZFPM2, CELF2, DNAJC15, AEBP1, CCN5, LAMA2, CEMIP, RECK, CCN2, MGLL, COL16A1, LSP1, SUPV3L1, PTGIS,
FSCN1, GCNT3, THAP11, PTK2B, EIF5A, DACT1, BAMBI, TCN1, PDE10A, TMT1A, DSE, EMP2, CRIP1, HOXC6, IFI6, EPHA2, GAS6, CLINT1, RARRES2, HSPA6, GATA6, FAP, DNAJB4, COL14A1, LOXL1,
GPNMB, CLDN3, THBS1, IGLL1, PELI1, CTSK, FCHO1, SGK1, TSPAN8, SMAD7, AKR1B10, GADD45A, S100P, SERPINF1, SERPINE2, SCGB2A1, GPX2, SOD3, PSCA, ITGBL1, PEG3, ECM2, TPD52L1, CCNG2, LAMB1,
AXL, ADAM9, PLXNC1, AOC1, PLIN2, DLC1, SRPX, NOTCH2NLA, FBLN2, C1R, COMP, BGN, SERINC5, CYBA, KRT19, CRISP3, SDS, THBS2, PLXND1, CRABP2, NPY1R, SLPI, MZB1, GAS1, PDGFRA,
MEST, CFH, KCTD12, PRELP, SPON1, HSPA1A, ELN, C3, IGFBP4, CRISPLD2, RAP1GAP2, C7, IRS1, SCNN1A, LGALS3BP, MDK, AKR1C1, ADH1B, CRYAB, NT5E, PDGFRL, CD7, XYLT1, TRIM29, FBXW12,
CAPG, MT1E, LYZ, DCN, PLEKHM1, HTRA1, MFAP5, SCG5, CFD, CTSD, OSBPL8, KLK11, CDH1, AKAP12, SNX7, PERP, ECI1, TSPAN13, ISLR, CASP2, DEPTOR, PLK2, ITIH5, PAPSS2, SLC43A3,
HSPB8, TUFT1, MUC5B, GREM1, PXDN, CHRDL1, SNAI2, AMOTL2, TPSB2, ADCY9, PPDPF, ANXA9, ADIRF, GPX3, LMCD1, CXCL12, JCHAIN, S100A11, ETS2, SERPINB5, LYN, PDLIM5, VPS4B, TPSAB1, IPO13,
MN1, RGS5, LAMP5, RAB9A, IL1R1, NOTCH1, RBPMS, NID2, LUM, PYCARD, ALDH3A1, SGCE, TAC1, COL10A1, PLAAT3, TRIM22, MFSD1, ASPN, ZNF217, RAP2B, FILIP1L, CILP, OGN, VCAM1

Down-regulated or lower (245):
ABITRAM, ACACA, ACOT7, ACP6, ADGRE1, ADORA2B, AGT, AIM2, AK4, AKAP7, ALDH5A1, AQP4, ARFIP2, ARG2, ARL6IP5, ATP6V0E2, B4GAT1, BBOF1, BCL11B, BHLHE41, BID, BTG3, CA11, CAPZB, CAST,
CBX1, CCL18, CCL22, CCNA2, CCNB1IP1, CCT4, CCT8, CD2, CD52, CD59, CD74, CD83, CDC42, CDK19, CEACAM1, CETN2, CHI3L2, CHN1, CHST2, CKAP4, CKB, CNN3, COG5, COL1A2, COL4A5,
COPA, CPD, CRKL, CTSZ, CUL4B, CX3CL1, CXCL13, CXCL2, CYB561, CYBRD1, CYFIP1, DAZAP2, DEAF1, DHRS11, DHTKD1, DIO2, DIRAS3, DLST, DRC9, DUSP2, DYNC1I1, ECI2, EFHD1, EIF2AK1, EIF2S2,
ELL2, ELP1, ENO2, ENSA, EREG, ERGIC3, EYA4, F13A1, FABP7, FAR2, FASTKD1, FBN2, FKBP10, FMO5, GANAB, GASK1B, GCFC2, GDI2, GFAP, GLO1, GLUL, GNA13, GOLM1, GPC3, GPM6A,
GPR37, GSAP, GSTT1, GZMA, HACD3, HAT1, HDHD5, HIRA, HNMT, HOXA5, HOXB2, HOXB7, HSD11B1, HSDL2, HSP90AA1, IARS2, IL2RB, ITPR1, KCNN4, KIF3B, KIF5C, KRT81, LAPTM4B, LIG1, LMO3,
LMO4, LOX, LTBP1, LTF, MACF1, MAN2A1, MAP2K6, MAPK1, MEX3D, MGST3, MICAL2, MLEC, MMP1, MMP10, MMP12, MSX1, MTMR4, MXI1, MYBPC1, NACC2, NCBP2, NDRG3, NEFH, NELL2, NETO2,
NFS1, NIPSNAP1, NKX2-2, NR4A3, NRN1, NUCKS1, OLFM1, PAQR6, PBX1, PCLO, PDE4B, PDIA3, PER3, PGAM1, PGAP3, PI3, PIP5K1B, PLCG1, PLP2, POSTN, PPOX, PRKCA, PRKCB, PRKCQ, PRKD3,
PRMT1, PRPF19, PRSS21, PSMA1, PSMD3, PSRC1, PTPN4, RAD23B, RALGDS, RCN1, RDX, RESF1, RGCC, RHOA, RHOT1, RPIA, RPN2, RPS4Y1, S100A7, SCYL2, SEC16A, SELENOP, SERPINB6, SERPINI1, SET,
SIRT3, SLC16A1, SLC22A4, SLC22A5, SLC26A3, SLC2A3, SLC37A4, SLC5A6, SLC6A8, SMARCA1, SNX11, SPA17, SRC, STEAP3, STOM, SULT1E1, SV2A, SYNGR3, TAF15, TAF9B, TAL1, TBC1D31, TCFL5, TCIM, TGM2,
TMEM231, TNFAIP3, TNFSF10, TOM1L1, TPX2, TRAPPC3, TREM1, TUBB2A, TUBB2B, UFC1, UGT2B17, UNC13B, UQCC1, VPS45, VPS72, VWA8, WIF1, ZBTB38, ZNF266, ZNF395
